Set: LJP006 HEPG2 24H-nintedanib-10
Species: Homo sapiens
Database: Enrichr library LINCS L1000 Chem Pert
Set type: genes differentially expressed after treatment with a drug or compound
Resource: https://clue.io/

Up-regulated or higher (52):
ADAM28, AKR1C1, AKR1C2, AKR1C3, ALDOC, AQP3, C1RL, CCNF, CD9, COLEC12, COMT, CTSK, CTSS, DEGS1, EBP, ENAH, ERBB3, FBLN1, FBXO28, FOXO4, GALNT14, GCLC, GLUL, GPNMB, HLA-DRA,
HMGCS1, HMGCS2, IRF6, IRS2, KCNMA1, KCNS3, LIPA, MTSS1, MYO10, NUPR1, PIK3IP1, PLPP1, PPL, QPCT, RARRES1, SEMA5A, SEPTIN8, SERPINF1, SGK1, SLC44A4, SORD, ST6GAL1, SWAP70, TSPAN1, TUSC3,
WFDC2, YPEL5

Down-regulated or lower (41):
MYCBP, TRIB3, TAX1BP3, TFF1, IER3, TXNL1, RBP1, RGS5, SOX9, ANXA3, CA2, GAL, UPP1, PTX3, CRABP1, TM4SF1, IL13RA2, PLAGL1, PLK2, SERPINE1, BIRC5, JMJD6, DLK1, EFNB2, PHLDA1,
KRT8, MYBPC1, CXCL12, FOSL1, SRGN, RCAN1, CDH2, CD200, CD24, CHI3L1, RGS4, SPTAN1, GLIPR1, ADAM12, PDLIM5, TLE4
